Experiment: E2F1 OE HUMAN GSE1562 CREEDSID GENE 998 UP
Species: Homo sapiens
Database: ChEA3 benchmark signatures
Content: genes that go up after a single transcription factor is knocked out, knocked down or overexpressed (GEO study)

Genes (297):
HIPK1, CCND3, CXADR, DIAPH1, DDR1, DKC1, ARR3, GGCT, RRP1B, COX7A2, KLF10, ATP2A2, GLUD1, BCAP31, SH3GL1, NFYB, TYRO3, ITPR3, NHERF1, MFAP1, USP13, GFPT1, FAT1, MPPE1, PALS2,
DYNLL1, CYB5R3, COX8A, NUCLEOLIN, PTDSS1, IFI30, DUT, NDUFC1, YWHAH, GCH1, RPLP0, NACC2, LMNB1, UQCRH, PLXND1, SYPL1, XRCC6, PHLDA2, KLHL21, RTN4, SSX2, ATP13A3, MFN2, KRT17, ANP32B,
SZT2, HIRA, RAPGEF2, ADCY3, CEP164, ADAMTSL2, SERPINE2, CNPPD1, EPB41L3, GALNS, SLC25A3, BICD2, SLC25A5, SYN1, SLC16A6, STXBP1, ADCY6, CDKN2C, CCNE1, ATP5ME, RBBP8, ARF6, CALM1, DEK, TLK2,
CMC4, ICMT, HPGD, ETF1, PLCL2, RHOA, NSF, JOSD1, GNAS, ECHS1, TRIM33, DNAJC9, CRY1, RPL13A, ODC1, CD68, GSE1, PSME2, RRM2, HNRNPK, FEN1, SRP14, H2AZ2, PSMA6, RNF4,
HTATSF1, NPTX2, ID2B, ZWINT, TMEM106C, ESPL1, FAM120A, BHLHE40, HNRNPAB, UBAC1, CEBPB, UBE2M, ADGRB2, AKAP17A, IDI1, MICB, ELF4, NR2F2, PDE8A, CBFB, AUTS2, DESI2, FTL, CFL1, SUMO2,
USP1, SSX4, RPS7, SS18L1, LAMP1, TUBG1, RPL28, TACC1, DEGS1, RPL36AL, LBR, SEPTIN2, HDGF, PGRMC1, NDUFAB1, PEG10, FOXO1, CSTB, SLC22A5, ILK, TUBB4B, NAP1L4, GNAI2, CDKN1C, BAG5,
CSPG5, ELOVL2, DDHD2, IFT25, FGFR3, ATP1B3, HMGA1, RPL27, PAXIP1, PSMD5, INSIG1, SRRM1, TRIM28, AKR1B1, USP11, DDX39A, MBD4, SLBP, PTMA, CALM3, DUSP7, SNORA21, CDYL, RPL14, COX6A1P2,
HNRNPA2B1, TBC1D2B, UFD1, CHST1, EEF1A2, WIPI2, SETD3, ACTB, PRPSAP1, NPM1, MANF, ALDOA, POLR2F, TOB1, BTG3, EZH2, RRAGD, CRIP2, SLC10A3, SPTSSA, ZBED1, LDHB, FOXD1, S100A10, OAZ1,
CDKN1A, NHP2, PCNA, GLUD2, HSPE1, MARCKSL1, PHF2, RPL17, KIAA0232, RHEB, RPS4Y1, SPEN, PGAM1, MTHFD2, GRM4, HMGB2, CCNO, UBE2A, SIVA1, SRSF2, INHBB, CD58, MAN2A1, STK24, RYBP,
USP7, NAB1, PHF1, HMGN1, URB2, RBM3, ENO2, SFN, RPL6, SOX4, PKM, RPS8, CCNE2, MCM7, ATP6V0B, RPS11, TICAM1, NXF1, JUND, RPS27, TJP2, LGALS1, EEF1A1, CD83, EIF4EBP1,
YY1, RPS24, PBX3, LMNB2, NARS1, FAU, CHUK, TLE5, NBL1, HMGN2, HPCAL1, PRKCI, HSP90AA1, RBM38, XPOT, RPS3A, SYNGR3, ACTG1, RPS20, SAC3D1, XPO6, GLO1, BMI1, CSNK1E, PTTG1,
H3P6, EBP, RPL32, GINS1, TUFM, ATXN2, OTUD4, MAP3K5, RASSF7, SLC16A1, FST, COX7C, RPL8, RPL34, RPS5, EZR, TUBA1B, ATP1B1, SLC20A1, MGST3, TMED9, RPL30
